Set: BRD-K63828191_-666_MCF7_24.0_h_10.0_um
Species: Homo sapiens
Database: Harmonizome dataset LINCS L1000 CMAP Signatures of Differentially Expressed Genes for Small Molecules
Set type: small molecule perturbation
Association: gene-small molecule associations by differential expression of gene following small molecule perturbation
Measurement: gene expression by L1000 assay

Increased expression (51):
- TXNIP (thioredoxin interacting protein)
- ARHGAP29 (Rho GTPase activating protein 29)
- GPD1L (glycerol-3-phosphate dehydrogenase 1 like)
- CAMK2N1 (calcium/calmodulin dependent protein kinase II inhibitor 1)
- ARL6IP5 (ARF like GTPase 6 interacting protein 5)
- BTG2 (BTG anti-proliferation factor 2)
- PCBP2 (poly(rC) binding protein 2)
- RNASET2 (ribonuclease T2)
- DDIT4 (DNA damage inducible transcript 4)
- TSPYL1 (TSPY like 1)
- TBC1D9 (TBC1 domain family member 9)
- BNIP3L (BCL2 interacting protein 3 like)
- SERPINF1 (serpin family F member 1)
- YPEL5 (yippee like 5)
- IDH2 (isocitrate dehydrogenase (NADP(+)) 2)
- PIK3R3 (phosphoinositide-3-kinase regulatory subunit 3)
- CIB1 (calcium and integrin binding 1)
- GRN (granulin precursor)
- CDK19 (cyclin dependent kinase 19)
- TSC22D3 (TSC22 domain family member 3)
- MAFB (MAF bZIP transcription factor B)
- CITED2 (Cbp/p300 interacting transactivator with ED-rich tail 2)
- SMAD3 (SMAD family member 3)
- REEP1 (receptor accessory protein 1)
- MYO6 (myosin VI)
- 1060P11.3
- CD9 (CD9 molecule)
- GATA2 (GATA binding protein 2)
- S100A11 (S100 calcium binding protein A11)
- ATP1B1 (ATPase Na+/K+ transporting subunit beta 1)
- BLNK (B cell linker)
- TOB1 (transducer of ERBB2, 1)
- MINDY1 (MINDY lysine 48 deubiquitinase 1)
- SLC2A6 (solute carrier family 2 member 6)
- MKNK2 (MAPK interacting serine/threonine kinase 2)
- PRSS8 (serine protease 8)
- GPRC5A (G protein-coupled receptor class C group 5 member A)
- LY96 (lymphocyte antigen 96)
- PRKCD (protein kinase C delta)
- CLU (clusterin)
- CCNG2 (cyclin G2)
- ERBB2 (erb-b2 receptor tyrosine kinase 2)
- BEX3 (brain expressed X-linked 3)
- SOX4 (SRY-box transcription factor 4)
- PVALB (parvalbumin)
- TMBIM6 (transmembrane BAX inhibitor motif containing 6)
- PIK3IP1 (phosphoinositide-3-kinase interacting protein 1)
- SESN1 (sestrin 1)
- RAP1GAP (RAP1 GTPase activating protein)
- SCPEP1 (serine carboxypeptidase 1)
- BIK (BCL2 interacting killer)

Decreased expression (53):
BTG3, CCDC85B, CCNA2, CCND1, CD200, CDC20, CDC45, CEP55, COL4A6, CTSD, DLK1, DOCK4, DSCC1, FEN1, GAB2, GINS2, GREB1, IGFBP4, KCNN4, MAFF, MCAM, MCM2, MCM5, MCM7, MYBL1,
NCAPH, NOLC1, PCOLCE2, PEG3, PLK1, POLR1E, PON3, PRSS23, RAB31, RANBP1, RBBP8, RRM1, RUNX3, SCGB1D2, SCGB2A1, SCGB2A2, SERPINA6, SLC7A5, SLPI, SRC, TFF3, TIPARP, TRIP13, TSKU, TUBB2A,
TUBB3, UBE2S, YWHAH
